CRCGN016_MCF10A.TP53.M_24H:B23
Homo sapiens, Harmonizome dataset Carcinogenome Chemical Perturbation Carcinogenicity Signatures

chlorambucil 33.19 um perturbation at 24 h in MCF10A.TP53.M (Carcinogenome)

Set type: small molecule perturbation
Association: gene-small molecule perturbation associations by differential expression of gene following small molecule perturbation
Measurement: gene expression by L1000 assay

Increased expression (126):
MCOLN1, PTGS2, CCP110, STK10, NR3C1, TCEA2, POLE2, PNPLA6, ST6GALNAC2, HSPB1, MINDY1, PACSIN2, LIMA1, TP53I3, FUZ, BACE2, ABCA5, ACP5, NAGK, HCFC2, GARRE1, ICAM3, PCK2, TICAM1, TIMM44,
STAP2, CARD8, MUC1, MX1, BST2, SLC46A3, MYBL2, CDC37, NDUFA7, GTF2H4, CXCL12, ACTR10, FANCG, KDM5D, STXBP1, CDC45, TMEM106C, GBA1, KLHL27, INPP1, UAP1L1, PINLYP, SFMBT1, ACACB, NOP10,
ATP6V1F, SLC2A6, GFOD1, HERC6, SBDS, IL2RB, SLC43A3, HACL2, DDX3Y, SMC6, LRP10, FAU, CAPN1, CTSK, RABGGTA, PLAC8, CLDN7, NUTF2, PPP2R5B, QTRT1, EFL1, ACYP1, KLK1, GADD45B, PCYOX1L,
MX2, TNFRSF1B, SMPDL3A, DDX60, RSAD2, PRR15L, DTL, DHRS1, INTS3, IFI6, MGST3, HMOX1, TNFRSF14, CTAGE8, ZNF185, MAPK3, ZEB2, ASPN, PSMB5, TNS2, TOM1, ABHD4, GSTK1, PDLIM2, SHMT1,
COX8A, HACD2, PLEKHJ1, SPOCK2, IDH3A, MAPK7, GABARAP, ATP1B3, HNRNPC, CMTR1, TXNDC5, IFI27, ATP6V1E1, DHRS4, ARMCX1, ARHGAP17, EPHX3, ACADS, CLMN, TAGLN, CEL, TYK2, DHRS7B, FCGRT, PKIG,
FEN1

Decreased expression (319):
KIF14, CDC20, CCNB2, PSRC1, KIF20A, TIMP1, PLK1, HMG20B, MSMO1, UBE2C, HMGCS1, AURKA, ASPM, TXNDC9, NEK2, TOP2A, LBR, TUBA4A, MEGF8, PRMT3, CCNB1, SMC1A, INSL3, BIRC5, HSPA1A,
TKT, NCAPD2, KMT2D, LPAR4, EIF5B, ECT2, UNC50, GPSM2, CBX8, CDCA3, RFX4, GPR39, C1QBP, IREB2, TAF1, KIAA0319, PYCR3, EPHA7, NEIL3, CHRM3, CENPF, PHEX, GLB1L2, ZNF7, NKRF,
KIF18A, SNUPN, CSGALNACT1, KCTD11, TTK, CDC25C, KIFBP, THAP1, LOC124905557, SLC18A2, AQP4, RPAP2, KDM5C, LOC128966601, S100A3, ARL15, PIK3CG, CACNA2D3, FBXO5, TENM1, CLEC5A, GABRA2, GPR22, MPIG6B, H1-1,
CDH9, CDKN2D, CEP55, HTR2A, KIF23, MMP13, LOC128966622, ACOX2, TNFRSF9, HPCAL4, SCRG1, CENPA, ITGA9, TMEM59L, IFT38, TAF4B, CYP19A1, PRR7, TACR3, IL2, LGALS12, KIF4A, KRT38, ASIC2, ARHGAP11A,
HAPLN2, EPHA5, ANKRD44, ANP32D, DGKI, PREX2, HMMR, AP4E1, B3GAT1, HCRT, CD163L1, ASB9, CGREF1, ZNF124, PURG, H3-4, DKK4, ELANE, ZNF343, MMP25, HMGCR, SEMA3A, FEZF2, SLC5A12, CCDC70,
NACC2, WNT7B, HSD17B3, IL12B, ADARB2, CCNA2, NDUFAF5, NCS1, CCT6A, MOBP, NOL10, PARPBP, ASH1L, SPACA9, CACNA1S, POLI, LY6H, SHANK1, MAP3K4, TEX15, BFSP1, NTRK1, RALY, MFSD12, AGO2,
EBNA1BP2, DBF4B, F2RL2, GABRR1, MS4A3, PTPRZ1, PNRC1, OBP2B, MED17, DDIT4, SLC1A3, TMEM177, SKA1, DCAF7, TPO, P2RY1, ITGB1BP2, SSB, CHI3L2, NFE2L2, POU3F1, IL22, TLX3, PAQR5, ZNF12,
ZNG1A, MYOM2, TXNL1, CSF1R, HDAC4, TPI1, ZNF696, ZSCAN5A, ZKSCAN8, STRN4, USP27X, H2BC15, PRTN3, AGMAT, CNGA3, PF4V1, OR1A2, TIMM8A, ZNF480, GID4, UNKL, RCAN3, CRLF2, LHCGR, ZNF550,
UFL1, NIPSNAP2, ZNF623, ARC, DOT1L, TNFAIP6, CLNS1A, ZNF223, URB1, PBOV1, ARSJ, LYL1, CCR6, GABRG3, CX3CR1, DGKE, SMG1, CIBAR1, PSMC4, ZNF214, PLCH1, SLCO5A1, POU3F3, CAAP1, KCNE1,
MRPL58, CACNB4, AK5, HCRTR1, MYEF2, NRXN2, CETN3, POU6F2, FGF20, RIMS1, MPL, RBM12B, SOX1, ATXN2L, THAP9, COL4A6, GRM7, TBCEL, DYRK4, SOX14, RAI2, ARHGAP6, TG, NRGN, APOA1,
ZNF280A, TSSK2, DSTYK, ZMAT5, NME8, ZNF549, SERGEF, RAP2A, TRPS1, GEMIN8, TSBP1, LOC124907012, DYRK3, KANSL1L, SUMF2, GNAT3, BUB1, FRMPD4, PHF24, MTERF3, UBA1, CAMK4, SF3A3, NPVF, ORM1,
KLK2, REXO2, GNL3L, ZXDB, INO80D, FOXD3, LMO1, ATXN3L, DOC2A, ATP1B4, FOXI1, HTR1B, MTFR1, PPP4R4, LRIT1, GPC5, DNAAF8, NDUFAF7, AKAP5, PPEF1, DEPDC1, ASXL3, CFAP68, HSPA1L, COQ3,
BMP8B, ZNF391, AK4, GABRA3, NCAN, TBL1XR1, TAS2R10, FNDC8, CHRNB4, HCFC1, BRD3OS, LINC02854, PAPOLG, PYGM, PRKCE, UTP14A, PIMREG, ZNF304, P2RY13
